# CPC013 HCC515 6H-BRD-K61217870-10.0

Organism: Homo sapiens
Source: Enrichr library LINCS L1000 Chem Pert
Set type: genes differentially expressed after treatment with a drug or compound
Resource: https://clue.io/

Up-regulated or higher (45):
- ANGPT2 (angiopoietin 2)
- AP3S2 (adaptor related protein complex 3 subunit sigma 2)
- APEH (acylaminoacyl-peptide hydrolase)
- APOA1 (apolipoprotein A1)
- APOC4 (apolipoprotein C4)
- ARTN (artemin)
- ASGR2 (asialoglycoprotein receptor 2)
- ATP5MG (ATP synthase membrane subunit g)
- ATP6V0C (ATPase H+ transporting V0 subunit c)
- ATP9A (ATPase phospholipid transporting 9A)
- ATP9B (ATPase phospholipid transporting 9B)
- B4GALT1 (beta-1,4-galactosyltransferase 1)
- BABAM2 (BRISC and BRCA1 A complex member 2)
- BAHD1 (bromo adjacent homology domain containing 1)
- BCAT1 (branched chain amino acid transaminase 1)
- BCL6 (BCL6 transcription repressor)
- BLOC1S1 (biogenesis of lysosomal organelles complex 1 subunit 1)
- BRCA2 (BRCA2 DNA repair associated)
- CASP10 (caspase 10)
- CCNH (cyclin H)
- CD40 (CD40 molecule)
- CIB2 (calcium and integrin binding family member 2)
- CLDN7 (claudin 7)
- CREBZF (CREB/ATF bZIP transcription factor)
- CTRB2 (chymotrypsinogen B2)
- CTTN (cortactin)
- DDX19A (DEAD-box helicase 19A)
- DHRS12 (dehydrogenase/reductase 12)
- ERG (ETS transcription factor ERG)
- FAM234B (family with sequence similarity 234 member B)
- FCER1G (Fc epsilon receptor Ig)
- FHL2 (four and a half LIM domains 2)
- FMO2 (flavin containing dimethylaniline monoxygenase 2)
- GATA2 (GATA binding protein 2)
- GCAT (glycine C-acetyltransferase)
- GPATCH8 (G-patch domain containing 8)
- HAB1
- HNRNPH2 (heterogeneous nuclear ribonucleoprotein H2)
- IGHM (immunoglobulin heavy constant mu)
- MAOB (monoamine oxidase B)
- MLLT11 (MLLT11 transcription factor 7 cofactor)
- MTFR1 (mitochondrial fission regulator 1)
- RARB (retinoic acid receptor beta)
- SNHG20 (small nucleolar RNA host gene 20)
- TBC1D31 (TBC1 domain family member 31)

Down-regulated or lower (68):
SHTN1 PPFIBP2 SLC3A2 BHMT2 NRXN3 ID3 CDC42 PODXL LSM14A FAM153A GAPDH SLC22A1 ID4 PDIA5 PLXNA1 BNIP3 RREB1 PRDM5 SRPK3 SYTL2 CNOT4 PLSCR2 PKLR IFT81 RGS5
RFPL2 HUNK IGHMBP2 NQO2 DTNA CDC14B PTPRJ PDE4DIP UBAP2L KAT8 KERA SPPL2B RIMS2 HAVCR1 NRF1 RPL18 PLXNB1 PPP1R14B NCK2 SQLE NENF ELOVL6 CMAS TCFL5 EHBP1
PPIA SNAPC3 NPEPL1 ARL2BP SSTR3 SLC29A1 LPAR2 SLC30A10 RNASEH2A PLXDC1 ZC3H7B CEBPZ ITIH4 RFX1 RPA1 EDA2R SLC38A6 NR3C1
